# CPC006 HCC15 6H-BRD-K00317371-10.0

Organism: Homo sapiens
Source: Enrichr library LINCS L1000 Chem Pert
Set type: genes differentially expressed after treatment with a drug or compound
Resource: https://clue.io/

Up-regulated or higher (92):
ABHD5 ADCY2 ADGRE5 ANP32A AP2S1 AP3S2 APBB2 APOE APRT ARRB2 ASPN ASRGL1 ATP1B1 BCL7A BEX4 BNIP3L BTBD7 C2CD5 C3 C5 C6orf62 CAT CD33 CD84 CDC14B
CDK1 CEP104 CLEC7A CLIP1 CNOT3 CNOT8 CPNE6 DBT DGUOK DHTKD1 DNAI2 DNAJC24 DPT EDEM3 EED EGFR EIF5A ENPP1 ERBIN FBXO9 FKBP1A FXYD5 GAPDH GDI2 GOLGA1
GRTP1 GTF2E2 HADHB HDGFL3 HOXA10 HUS1 IFI44L IFNA2 IGFBP1 INVS ITGB3 KAZN KXD1 LILRA2 MNAT1 NAV2 NCK2 NOL3 NOP14-AS1 NPEPL1 NPHP4 NR0B1 NR0B2 NRSN2 NRTN
NUBP2 NUDT21 PARD3 PPP1R17 PTPN6 RASGRF1 RFC2 RFX5 RNF34 SUV39H1 TCP10L3 THRA TM4SF1 TRIB1 TRIM13 UBE2C UBQLN2

Down-regulated or lower (114):
AAK1, ABCB8, ABCC8, ABCD3, ADAM17, ADAM28, ADAMTS7, ADCY9, ADK, AGK, ALPG, ANK3, API5, ARFIP2, ARG2, ARMH3, ASB8, ATP2C1, ATP6V0E1, ATP6V0E2, BASP1, CACNB1, CCR2, CD36, CEP68,
CHIC2, CHRNA9, CHRNG, CLCN3, CLDN18, CLU, COMT, COPZ1, CREM, CTLA4, CTSS, CTTN, CUL3, CX3CR1, CYP2D6, DDR1, DDX17, DDX27, DEFB1, DENND1C, DPY19L1, DUSP1, DUT, EBNA1BP2, EFCAB11,
EGR1, EHD3, EIF1AX, ELK1, ENSA, EPAS1, ERGIC3, EXOG, FEZ2, FFAR2, FTSJ1, GALE, GAP43, GAR1, GATA2, GCLC, GFI1B, GPAA1, GRIN1, HES1, HK2, HMOX1, HNF4A, HTR5A, IGF1R,
INO80B, IPO9, ITCH, KAT6A, KCND3, KCNJ5, KDM6A, KIF3B, LHCGR, LPAR2, MAPKBP1, MELK, MIA2, MYO10, MYRF, NPC1, NUP62, OTUB1, PCBD1, PIK3R3, PPP2R5B, PRAF2, PRKAR1A, PRKAR1B, PRR5,
PYY, RERGL, SGF29, SKIC2, SLC30A3, SMYD3, SNHG20, SPTAN1, TEX264, TLR5, TSPAN3, VAT1, WASHC4, ZNF586
